BC-61-BE07_10uM
Homo sapiens, Harmonizome dataset NIBR DRUG-seq U2OS MoA Box Gene Expression Profiles

Dose=10uM, Dithiipin-1,1,4,4-tetroxide analogue 7, Galanin GAL1 Antagonists targeting GALR1 (Novartis, 9947811)

Link: https://pubchem.ncbi.nlm.nih.gov/compound/9947811
Set type: drug perturbation
Association: gene-drug perturbation associations by differential expression of gene following drug perturbation
Measurement: gene expression by RNA-seq

Increased expression (3):
RPL36, RPS11, RPS29

Decreased expression (2):
- TSLIG3A (tRNA splicing ligase complex subunit 3A)
- WAC (WW domain containing adaptor with coiled-coil)
